Modafinil-325 mg/kg in Saline-Rat-Liver-0.25d
Rattus norvegicus, Enrichr library DrugMatrix

Set type: genes differentially expressed in rat or human cells and tissues after a compound
Resource: https://ntp.niehs.nih.gov/drugmatrix/

Up-regulated or higher (263):
Psmd3 Mat2b Ran Tacr1 Mgst1 Rps17 Inpp5f Nap1l4 Lamtor1 Nptxr Rexo2 Rps8 Aspg Creg1 Gch1 Pfdn1 Ibsp Tmem14c Acadvl Stbd1 Ubl3 Pabir1 Puf60 Ubl4a Glod5
C10h5orf15 Gars1 Psmd12 Atp5mc3 Pgrmc1 Farsb Psmd5 Hmgcr Slc3a2 Psmd13 Npm1 Cyb5a Tmem147 Sult2a1 Ywhag Slc40a1 Maf1 C1qbp Araf Eif2s1 Ppa1 Kmt2b Phb2 UGT1A6 Rpsa
Dhrs1 Chchd4 Eif5 Rdh16 CES5 Psma1 Pef1 Marchf6 Insig2 Rpl32 ARD1 Rps19 Srxn1 Rpl18 Mrps5 Hspb8 Sars1 Enc1 Abcb11 Ddit4l C17h6orf62-ps1 C7h8orf82 Hspe1 Ephx1 Abcc4
Itpa Nob1 Ftcd Mrps35 Gpat4 Gsr Psmd2 Cpt1a Rtcb Psmb7 Rpl10a Nsun2 Rnf139 Nupr1 Pole4 Cops9 Dazap1 LOC302085 Ncln Mag Akr7a3 Srsf5 Tcp1 Ubqln1 LOC679725
Gclc Capn15 Cyp3a23-3a1 Selenop Akr1c14 Cyp3a18 Vps29 Rad23b Hbs1l Iars1 Anapc2 Rps15 Psma4 Rpl23 Adprs Psmc2 Acaa1b Psmc4 Psmd4 Serp1 Pecr Apoa1 Tsku Psmd6 Usp5
Ssna1 Btf3 Ppan Apoa5 Psmd9 Alb Tnfaip1 Immt Ubr4 Atg101 Smad5 Abcf2 Atad3a Slc48a1 Apoo Psat1 Chst10 Ccdc86 Osgin1 Rps6 Mrpl17 Rpl12 Tmem126a Ccdc47 Mrto4
Cyp2c6 Psmc5 Sdhb Jagn1 Nudt4 Wdr12 Fam98a Cox19 RGD1563521 Gc Mrps18b Txn1 Glyatl2 Gclm Tubb4b Smim14 Kcna2 Ttc1 Slc7a9 Ppp2ca Sert1 Selenbp1 Cavin3 Mbd3 Tmem41a
Gstm1 Gsta3 Uba2 Gadd45a Hmga2 Ctsl Hmox1 Gsta2 Pc Cmbl Gar1 Cnppd1 Mogs Rab5if Srm Nlgn2 Ahcy Pum3 Ldha Acsl4 Nploc4 Sar1b Esd RGD1564906 Brd2 Aox1
Gstp1 Pigr Psmc1 Rbbp7 Slc38a3 Tsen15 Pts Etf1 Timm10 Pnpla2 Tbce Rraga Taldo1 Ptgr1 Eif4a1 Serpina3n Fbl Adora3 Akr1a1 Usp14 Rsl1d1 Eif2s2 Fth1 Rps11 Nqo1
Slc37a4 Ddx1 Emc3 Sec22b Rps3a Gstt3 Mat1a Banf1 Pbld1 Psmb3 Nifk Ipo7 Bzw1 Rack1 Rpl6 Lgals8 Eif3g Msrb1 Psme4 Tat Tmem256 Prph Alas1 Ppcs Tars1
Abcc2 Hacl1 Med1 Hspa8 Ugdh Psma5 Akap4 Popdc2 Bag3 Shmt2 Slc22a1 Prps1

Down-regulated or lower (337):
Aadac, Abat, Abcc6, Acaa2, Acadl, Acadm, Acads, Acly, Acp2, Acsl1, Acss2, Adh1c, Adh4, Adi1, Adtrp, Auh, Aif1, Akr1d1, Alad, Aldh3a2, Amacr, Amfr, Ang, Ankrd13c, Ankrd46,
Apcs, Apoa2, Apoc1, Apoe, Arf5, Arhgef19, Asgr1, Atp5f1a, Atp5mc2, Atp5pb, Atp5po, Avpr1a, Azgp1, Baat, Bckdhb, Bkgd, Bri3, Btbd2, C13h1orf115, C1qb, C1s, C2, C4bpa, C4bpb, C9,
Ca3, Ca5a, Calm2, Camk1, Carhsp1, Cbr4, Ccl6, Ccs, Cd1d1, Cd302, Cd74, Cdc42, Cdc50a, Cdh1, Cdip1, Cdo1, Cebpa, Cela1, Ces1c, Cfi, Churc1, Cib1, Cldn3, Clns1a, Clpx,
Cmc1, Comt, Cope, Copz1, Cp, Cpb2, Cpn1, Cr1l, Crym, Csad, Ctdsp1, Cth, Ctsc, Ctsf, Cxcl12, Cycs, Cyp1a2, Cyp2a2, Cyp2c11, Cyp2c22, Cyp2e1, Cyp2f4, Cyp4f6, Cyp51, Cyp7a1,
Dab2ip, Dcxr, Decr1, Depp1, Dgat2, Dhtkd1, Dio1, Dnase1l3, Dnpep, Dpyd, Dpys, Ebp, Ece1, Echdc2, Echs1, Eci3, Ehhadh, Ei24, Enpep, Erlin1, Etfb, Ethe1, F10, Fabp7, Fads2,
Fasn, Fbp1, Fbxw5, Fcgrt, Fdft1, Fetub, Fh, Fmo1, Fndc3a, Furin, G0s2, G6pc1, Gabarap, Gamt, Gbe1, Gchfr, Gldc, Glul, Gnmt, Grhpr, Grpel1, Gsap, Gucy1b2, Haao, Hacd2,
Hao2, Havcr1, Herpud1, Hmgcs1, Hnrnpm, Hp, Hrg, Hsd17b10, Hsd17b2, Hsd17b6, HSD3B, Hsd3b7, Idi1, Il1rap, Inmt, Isca2, Itih3, Itm2c, Pnp, Kynu, Lamp2, Lcat, Ldhal1, Lhpp, Lias,
Lipc, LOC120101643, Lsr, Ltap1, Macrod1, Maob, Map2k5, Mbl1, Mdh2, Mgat4b, Mgmt, Mpc1, Mpnd, Mpst, Mrfap1, Mrpl15, Msmo1, Mst1, Mtarc2, Mvd, Mvk, Myd88, Myh9, Naxd, Ncl-ps1,
Ndufa3, Ndufb10, Ndufb11, Ndufs7, Ndufv2, Nedd8, Nfe2l2, Nfib, Nherf1, Nipsnap3a, Nit2, Nme2, Nme3, Nnt, Nr1h4, Nrep, Nsdhl, Oaf, Oas1k, Ostf1, Otc, P4hb, Pah, Paxx, Pck1,
Pdcd6ip, Pdia3, Pdia4, Pdia5, Pemt, Plg, Pmvk, Pon1, Pon2, Prdx4, Prelid1, Prkd3, Proc, Psmb9, Psme1, Pttg1ip, Rab11a, Rab38, Rbm25l1, Rbm8a, Rbp1, Retsat, RGD1565157, RGD1565889, Rida,
Rnase4, Rnaset2, Rnd2, Rnls, Rnpep, Rpl10, Rps20, RT1-Da, S100a16, Sc5d, Scarb1, Scp2, Sdc2, Sdf2l1, Sec11a, Sec11c, Selenof, Selenow, Serpina10, Serpina3c, Serpina3m, Serpind1, Serping1, Slc10a1, Slc19a2,
Slc22a7, Slc27a2, Slc2a2, Slco1a1, Slco2b1, Slpi, Smpd1, Snrpel1, Sod1, Sparc, Spcs3, Spp2, Stac3, Stap2, Stard10, Stat2, Stt3b, Sub1, Sult1a1, SULT1C1, Sult1e1, Swi5, Tbca, Tcea3, Tent2,
Tgm2, Thnsl2, Timm23, Tle5, Tm4sf4, Tmbim6, Tmed10, Tmed7, Tmed9, Tmem176a, Tmem205, Tmem218, Tmem223, Tmem50a, Tmem53, Tpt1, Tram1, Tsc22d1, Tsen34, Tspan12, Tst, Txnip, Unc5a, Upb1, Urah,
Urod, Use1, Usp18, Vps25, Vtn, Washc3, Wfdc2, Xirp1, Yipf1, Ypel3, Zfand6, Zfp36l1
